SNX33
Homo sapiens, Harmonizome dataset LINCS L1000 CMAP CRISPR Knockout Consensus Signatures

sorting nexin 33.  (NCBI Entrez Gene Database, 257364)

Link: https://ncbi.nlm.nih.gov/gene/257364
Set type: gene perturbation
Association: gene-gene associations by differential expression of gene A following perturbation of gene B
Measurement: gene expression by L1000 assay

Increased expression (249):
SYNGR3, RPS4Y1, NIBAN1, CSTA, MAGEA3, MAL, HBB, PRAME, KRT13, LTF, BIRC3, EIF1AY, LGALS13, HLA-DQA1, CHEK2, TFF3, CFD, KDM5D, GCA, PUF60, NEFH, COCH, ATF3, MAGEA12, NKG7,
KRT15, PRF1, SELL, LCK, CDH3, DEFB1, MT1X, SNX10, CXCL5, ALOX5, NRIP3, TSPYL5, GZMA, LBH, FGF13, RARRES1, LYZ, LACTB2, NRN1, CXCL8, IL1RN, UCHL1, NPY1R, C1orf54, DNMT3A,
SERPINB9, CST7, ACOT7, S100A12, TCN1, ICAM2, CCL5, NDN, GABARAPL1, ALDH1A2, CXCL6, TFF1, SRPX, TMX4, CYP1B1, COX7A1, NAMPT, GZMK, RCAN1, GSPT2, SLC4A1, TCIM, APOBEC3B, SORBS1, AQP3,
HOXB7, PMEL, G0S2, GZMB, S100A9, SYNM, ASNS, IL7R, LDB3, IKBKE, CD8A, AKAP7, MSMB, TNIP1, LY75, SLC19A2, KLRB1, GPX2, FXYD3, TIMM17B, GPR65, MYBPC1, GCH1, KLF11, GIMAP4,
RTN1, ZEB2, ITK, CD40, CD3E, PLBD1, NTS, FOSL2, RAB11FIP1, RRAS2, HOXB2, STEAP1, CRYAB, SLC6A8, PRKCQ, ACTG2, HSD11B1, TRIM38, XPNPEP1, HSPB8, CCL19, FLT3, ISG20, DCXR, GNLY,
GLDC, SOAT1, KCNJ16, IKZF1, VCAN, SLC15A2, SPART, TUFT1, TADA2A, TYRP1, ARG2, GALC, CCL20, SOX10, ACSL1, GPM6B, HLA-DOB, IL2RG, DMXL1, GYG1, QKI, PHLDA1, AQP9, LY86, GZMH,
AGTPBP1, SRGN, TNFAIP8, PCP4, EAPP, IL32, EIF5A, CNN1, CXCL12, BIN1, TPK1, ADO, PPM1H, LPAR1, GPRC5A, CASP2, FABP7, TACSTD2, XCL1, DNAJB4, CD247, ZNF586, RLN1, OLFM4, DUSP22,
KLRD1, MNDA, UBE2D1, HNRNPL, DES, CPQ, PLLP, IER3, TNFAIP3, GSTT1, ASH2L, LCP1, CXCL1, PLEKHB1, SACS, PCOLCE2, COMMD8, CDH1, ERAP1, RNF144A, CD3D, NANS, GPD1L, LY6D, UPP1,
OCRL, LMOD1, ADD3, CST3, ERLIN2, NID2, ABCA8, GNPTAB, FECH, TPM2, DCT, LGALS1, HLA-F-AS1, NANOG, FMO2, SPCS3, NCF2, ZNF226, LCN2, TSPAN8, MICB, GPR137B, MT1HL1, ZNF185, MT1G,
NLRP2, PROM1, PSAP, NXT2, KLHL21, TMEM255A, MAGEA1, SH2B3, ACKR1, UXT, PDLIM5, DYNLT3, IFT52, STAT4, LAGE3, REST, TRIM68, MOCOS, CD96, UGT2B28, EIF4EBP1, MCAM, MAGEA4, BABAM2

Decreased expression (249):
MAP7, ZDHHC6, TIMP3, AMDHD2, SLC38A1, XIC, MGAT4B, SLC26A2, CLEC2B, NEAT1, ITGA6, CALD1, IFI44L, DNAJA3, IFIT1, KLF5, SCARB2, CADM1, CDH11, COMP, SRSF1, FAM120A, IFI44, SPRY1, EPAS1,
CXADR, AGAP1, ASS1, SDC2, TMEM259, MTUS1, SIRT3, AKR1C3, RHOBTB3, ID1, SOX9, PEG10, LOX, EIF4G1, ZC3HAV1, SLC1A3, TGFBR2, SOWAHC, MARCHF6, PNN, NOTCH1, ABLIM1, INSM1, BRD4, CHKA,
ENPP1, SCD, TM9SF3, UBR5, OAS3, SNAI2, KMT5B, CA2, CCND1, CPE, ZNF395, DNMT1, LSS, GSN, NFATC3, RXRA, IGFBP5, GNAS, CAPN15, BRD2, KDELR1, CP, MEST, ACOX2, TFRC,
ITGBL1, PERP, ZNF281, RTN4, CA12, IFRD2, CEL, SETD5, ENC1, REEP1, CNOT7, CTNND1, GARS1, MEN1, KRT7, INHBB, TENM3, ACTN4, PLK2, PUM1, CTSA, PTMS, RAB23, EMP2, RTN2,
PODXL, TNPO3, KIF5B, YIPF5, PILRB, CTSD, COLEC12, PKD1P1, EXT1, LMO3, DDX39A, CRABP2, SPINK2, PBK, MBD1, CHGB, BEX3, ABAT, NPIPA1, NBPF10, CRK, ADCY9, SRSF10, DNAJA1, DAPK1,
LUM, ZKSCAN1, RC3H2, ANGPT1, ACSL5, ST6GALNAC5, CCNL2, SERPINA5, DYNLL1, SCGN, RBM34, MET, EIF6, IL13RA2, ACTN1, CD164, UAP1L1, PAX6, KPNA2, AMH, MECOM, CXCL14, TCEAL9, PLEKHM1, EXOC5,
PTPN13, SEMA3C, SBF1, GAPDH, UTRN, ANGPT2, SMAD7, GRK2, TYMS, RAP2A, C21orf91, ANKLE2, PTK7, PRNP, SPON1, PRRC2A, PCDHGA3, SNRNP70, GADD45A, TNFRSF12A, C2, ABCC3, HMBOX1, AHCYL1, LPCAT1,
SLC35D1, IFT140, NR2F1, TPSAB1, HIP1, MTA1, LRP5, RAB1A, IFT122, ATP6V1C1, CHN1, PDXDC1, DBP, LEPROT, TENT4A, LRP8, TGFB1, KPNB1, SOX4, TMEM230, SLC16A6, MARCKS, LUC7L, NAV2, PALLD,
OSMR, ZDHHC11, CD14, MARK2, RAD23B, GLUL, SLC39A8, PTTG1IP, ZNF91, PAM, ZBTB38, PCLAF, CUL4A, OSBPL10, FAF2, KLK5, PRR14, RSAD2, IPO9, SGSM2, COL10A1, CSNK1A1, PPFIA1, PPL, PANK3,
PDZD2, SLIT2, SFRP4, PPP5C, PLXNB1, EIF1AX, GALNT6, NDNF, MED13, STMN2, FLRT2, ELN, KTN1, PRG2, ARHGEF3, LY6E, CHI3L1, FUS, SMARCC2, VSIG4, DSP, ATP9A, PPP2CB, WSB1
